Set: ARSENIC 5359596 human GSE6907 sample 3529
Species: Homo sapiens
Database: Enrichr library Drug Perturbations from GEO
Study: GSE6907
Set type: genes differentially expressed after treatment with a drug or compound
Resource: http://www.ncbi.nlm.nih.gov/geo/

Up-regulated or higher (394):
ABLIM1, ACAA2, ACAT1, ACTB, ACTN1, ADRM1, ADSL, AFP, AHCY, AHSA1, AKAP12, AKR1C2, ALDH1A1, ALDOA, ANAPC1, ANXA2, ANXA5, AP2S1, APOB, APOC2, ARPC1A, ARPC5, ARPP19, ASPSCR1, ATF4,
ATIC, ATP5F1A, ATP5F1B, ATP5MC1, ATP5MC3, ATP5MJ, ATXN10, AURKA, BAG2, BHMT2, BIRC5, CALM1, CALM2, CCN2, CCNB2, CCT2, CCT3, CCT4, CCT7, CCT8, CD99, CDC123, CDC20, CDK1, CDK4,
CDKN3, CENPA, CES1, CFDP1, CHCHD2, CKS1B, CKS2, CLIC1, CLTA, CLTC, CNPY2, COPS3, CORO1C, COX4I1, COX6B1, COX7A2, COX7A2L, CPB2, CSE1L, CST3, CSTB, CTSH, CUL3, CXADR, CYB5R3,
CYC1, DBI, DDAH1, DDX1, DEK, DHCR24, DHRS2, DHX15, DKC1, DKK1, DLK1, DNAJB1, DNAJC7, DTYMK, ECHS1, EEF1A1, EEF1B2, EIF2S2, EIF3CL, EIF3D, EIF3H, EIF4A1, ELOB, EML4, ENO1,
EPAS1, EPB41L2, ETFB, FADS1, FARP1, FAU, FDPS, FEN1, FTH1, GAPDH, GARS1, GDI2, GINS2, GLDC, GLO1, GLUD1, GLUD2, GMNN, GMPS, GPC3, GRSF1, GSR, GSS, GSTO1, GTF3A,
H2AZ1, H4C3, HADHA, HADHB, HAMP, HAT1, HMGA2, HMGB1, HMGN1, HMGN2, HMOX1, HNRNPAB, HNRNPDL, HNRNPM, HPRT1, HSBP1, HSD17B4, HSP90AA1, HSP90AB1, HSPA1B, HSPB1, HSPD1, HSPE1, HSPH1, ID1,
IDH2, IER3, IFITM3, IFNGR2, IGF2, IMMT, IMPA2, IMPDH2, IPO5, ITGB3BP, ITIH2, JPT1, KARS1, KHDRBS1, KRT18, KRT8, LBR, LITAF, LSM3, MAGED1, MAP4K4, MAPK6, MAPRE1, MARCKSL1, MAT1A,
MCCC2, MCL1, MCM2, MCM3, MCM5, MCM6, MDH1, MEST, METTL3, MGST2, MLH1, MRPL23, MRPS35, MSH6, MT1H, MT1X, MT2A, MTCH1, MTHFD1, MXRA7, MYBL2, NCAPG, NDUFA10, NDUFA6, NDUFAB1,
NDUFB4, NDUFS1, NDUFS5, NDUFS6, NDUFV1, NDUFV2, NELFE, NIF3L1, NME1, NMT1, NOLC1, NOMO2, NOP53, NOP56, NR2F6, NUDC, NUP107, NUSAP1, NUTF2, ODC1, ORM1, PAICS, PBK, PCBP1, PCCB,
PCNA, PFN1, PGAM1, PGM1, PGRMC1, PHB1, PHB2, PLIN2, PLK1, POLR1D, PON2, POP7, PPA2, PPIF, PPM1G, PPP2CA, PRC1, PRDX1, PRDX2, PRDX3, PRIM1, PSMA1, PSMA2, PSMA3, PSMA4,
PSMA5, PSMB1, PSMB2, PSMB3, PSMB4, PSMB5, PSMB7, PSMC1, PSMC2, PSMC3, PSMC5, PSMD1, PSMD11, PSMD12, PSMD14, PSMD2, PSMD4, PSME1, PSMG2, PTGES3, PTTG1, PTTG1IP, QARS, RAB11A, RAB5IF,
RAC1, RAN, RANBP1, RBBP7, RBCK1, RBMX, RBP4, RBX1, RFC4, RHOB, RNASEH2A, RNASET2, RPA1, RPA3, RPL13, RPL14, RPL18AP3, RPL21, RPL22, RPL26L1, RPL29, RPL30, RPL32, RPL5, RPL6,
RPL7A, RPLP2, RPP30, RPS15, RPS17, RPS26, RPS4X, RPS4Y1, RPS5, RPS9, RRM1, RRM2, RTCB, RUVBL2, S100A10, SDC4, SEPTIN9, SERPINA7, SERPINE1, SF3B1, SFN, SFPQ, SGK1, SIAH2, SLBP,
SLC20A1, SLC25A3, SLC25A5, SLC2A3, SLC7A5, SMC4, SNRPA, SNRPB, SNRPC, SNRPD2, SNRPD3, SNRPG, SOD1, SPP1, SRRT, SRSF1, SRSF2, STARD7, STIP1, STOML2, SUB1, SUPT16H, TAGLN, TALDO1, TARDBP,
TARS1, TGFBI, TGFBR2, TKT, TMSB10, TOMM20, TOP2A, TPI1, TPX2, TRA2B, TRAM2, TRAP1, TRIP13, TUBB, TUBB3, TUBB4B, TUBG1, TUFM, TXN, TXNL1, TXNL4A, TXNRD1, TYMS, U2AF1, UBB,
UBD, UBE2C, UBE2I, UBE2L3, UFD1, UGP2, UNG, UQCR10, UQCRC1, UQCRFS1, USP1, USP14, VCP, XRCC5, XRCC6, YBX1, YWHAE, ZNF207, ZWINT

Down-regulated or lower (206):
A2M, ACLY, ACTG1, AGT, AHSG, AKR1B1, AKR1B10, AKR1C1, AKR1C3, ALB, ALDH18A1, AMBP, APOA2, APOE, APOH, APOM, ARF1, ARF4, ASNS, ATP1A1, ATP1B1, ATP6V0E1, AZGP1, B2M, BSG,
BTF3, C2, C4A, C4BPA, CANX, CCL20, CD164, CDIPT, CERS2, CFB, CFL1, CIDEB, CLU, CNIH1, COMT, COX6A1, CPNE1, CYCS, CYP1A1, CYP3A7, DAD1, DCXR, DHCR7, DPP4, EEF2,
EIF1, EIF4EBP1, ELP1, EPHX1, ETF1, ETNPPL, F2, FGA, FGG, FXYD2, GABARAP, GC, GGH, GHITM, GLUL, GNG5, GPX2, GSTA1, GSTT1, H1-0, H2AC18, H2AC6, H3C10, H3P6, HEBP1,
HIF1A, HLA-A, HLA-C, HNMT, HOXD1, HSD17B2, HSPA8, HYAL1, HYOU1, IARS1, ID2, IDH1, IGFBP1, ITIH3, ITM2B, JUND, LAP3, LAPTM4A, LGALS2, LGALS3BP, LIPA, MAN1A1, MANF, MMD, MORF4L1,
MPC1, MSMO1, MSRB1, MYL12B, MYL6, NDUFA1, NEDD9, NFE2L2, NFKBIA, NGRN, NPM1, NR0B2, NR1H4, OAZ1, OS9, P4HB, PABPC3, PAH, PCNP, PDHB, PDIA3, PDIA6, PEBP1, PGC, PLG,
PRKAR1A, RAB17, RAB1A, RACK1, RARRES2, RELN, RNASE4, RPL15, RPL17, RPL18, RPL23, RPL23A, RPL34, RPL35, RPL37, RPL37A, RPL39, RPL41, RPL7, RPL8, RPL9, RPLP1, RPN2, RPS10, RPS11,
RPS12, RPS14, RPS15A, RPS25, RPS27, RPS27A, RPS27L, RPS28, RPS29, RPS3, RPS3A, RPS6, RPS7, RPS8, S100P, SAA4, SARAF, SC5D, SCAND1, SCD, SELENOP, SERP1, SERPINA1, SERPINA3, SERPINA5,
SERPINA6, SERPINC1, SERPIND1, SERPINF1, SKP1, SLC35B1, SLC38A2, SLC5A3, SNHG32, SNRPN, SPINK1, SQLE, SRP14, SSR1, SSR4, SULT1A4, TACC1, TF, TFPI, TFR2, TM4SF5, TMBIM6, TMED2, TMEM59, TPT1,
TST, TTR, VAMP8, VTN, WARS1, YWHAQ
